Gene list: PROC
Species: Homo sapiens
Database: Harmonizome dataset LINCS L1000 CMAP CRISPR Knockout Consensus Signatures
Description: protein C (inactivator of coagulation factors Va and VIIIa). This gene encodes a vitamin K-dependent plasma glycoprotein. The encoded protein is cleaved to its activated form by the thrombin-thrombomodulin complex. This activated form contains a serine protease domain and functions in degradation of the activated forms of coagulation factors V and VIII. Mutations in this gene have been associated with thrombophilia due to protein C deficiency, neonatal purpura fulminans, and recurrent venous thrombosis.[provided by RefSeq, Dec 2009] (NCBI Entrez Gene Database, 5624)
Link: https://ncbi.nlm.nih.gov/gene/5624
Set type: gene perturbation
Association: gene-gene associations by differential expression of gene A following perturbation of gene B
Measurement: gene expression by L1000 assay

Increased expression (250):
SMC1A, DEFB1, TUBB2A, CXCL8, EGR2, FIS1, GPM6B, ADD3, ELOVL2, ATF3, EGR3, CCL20, MMD, SERPINA3, PLP1, ABCA8, NHS, CD52, F2RL1, GGH, ACP6, SELL, FAR2, LCP1, ARHGAP15,
MYBPC1, TUBB2B, DLK1, RNF167, AK4, GSTO1, LRRC17, BPHL, GPR137B, UBE2E3, NRN1, GUK1, AKAP12, RGS4, DKK1, S100B, PADI2, RPS4Y1, PKIA, FKBP11, DAZAP2, ECI2, AQP9, AP1S2, DNAJB9,
PDCD4, TNFAIP3, LTF, NGRN, CSRP2, ACTA2, COQ8A, ADRA2A, DSP, MBOAT7, CD59, MRPS33, TAGLN2, SLC25A14, KLF2, FABP7, LAGE3, PIP4K2A, RLN1, ADO, RPA3, IL2RG, CCR7, PJA2, TAC1,
FEZ1, ERAP2, ZBTB18, SKP1, ISG15, IQGAP2, S100A7, ARHGEF6, SLC26A3, ERGIC2, DEPP1, S100A10, PTRH2, PLEKHB1, PLAT, HTRA1, ACOT9, STEAP1, CKS2, ADH5, HILPDA, STAT5B, FNTA, RPS14P3, ADPRM,
HMMR, TCTA, FOXG1, APOO, RPP40, SHTN1, MAL, CDO1, LGALS3, DRC9, CDH1, RDX, FXYD1, PSMD10, CXCL12, IFIT1, MAT2B, MOXD1, ATP5F1C, FGF1, FKBP1B, ZNF410, SELENOW, LRRN3, CD99,
ENDOD1, IKBKE, ARPP19, RCAN1, TIMM8B, HSPA12A, PEX2, ADK, NES, CHCHD7, C1orf54, DDIT3, COX4I1, ALDH5A1, UGP2, FGFR3, CNOT4, RPA2, ID3, MGST3, ATP5MJ, NR1D2, TMEM38B, POT1, ADH1B,
PITX3, TMEM14B, ARPC5, EXTL2, BBX, H2AC25, FBXO11, CFI, ANO10, CHI3L2, MYO1C, MPHOSPH8, NEK7, PECR, GTF3A, SLA, SARAF, TMX4, OXSM, SPARC, UXT, ZDHHC6, PRAME, CIAO2B, TMEM140,
RBKS, ANXA1, RAB9A, RAB8B, STK10, TRMT13, PMP2, RPS5, ORC5, NUDT4, F8, CREM, CHEK2, IFI6, SRGN, DNM1L, SORBS1, CD3D, FKBP14, IFITM2, MAGT1, RIOX2, ALDH9A1, LBH, DUSP22,
TMEM106B, LAMP3, HAL, DRG1, RCN2, SSR1, SORL1, PRPS1, DYNLT1, CD69, PUDP, SERPINB8, DNAJC15, STOM, NR4A3, ALDH6A1, FYB1, MDK, CAPN3, ITGA4, CNN3, ACSS3, ODC1, SNRPG, SFRP1,
RGS2, MRPL57, IFITM1, COCH, GLB1, NFATC3, RLIG1, NSL1, PDE4B, DIRAS3, TXNIP, PRKCH, VAMP5, OCRL, IGBP1, IL6ST, CRYL1, ORC4, BACH1, CLCA1, ARSL, POLR2G, RPP30, DET1, PRIM1

Decreased expression (248):
MAP7 HS2ST1 KDM5D SERPINB5 S100A4 CEACAM5 OSBPL10 KANK1 CHAC1 MMP1 CXCL9 TSPAN12 GJA1 MAP3K5 PPL SLC38A1 PLPP2 EHD3 TMEM158 LSM5 EIF1AY SCNN1A GNA11 KIF5B RND3
INSR BASP1 DPP4 LAMA5 SOX9 NR2F1 NOVA1 PMP22 SLC39A8 COXFA4L2 NOTCH1 COL10A1 DUSP4 KCNK3 ARID1A CEACAM6 LRP5 AMIGO2 MCF2L RAB8A WSB1 RAPGEF5 NPAS2 SCPEP1 SOCS1
GRIA2 FARP1 CHGB PLCB3 POU2AF1 ADAM28 SRRM2 MALL MSLN RGS13 HMGN3 CPB1 NDNF EHD2 DNMT1 ANOS1 BCL2L1 DNAJA3 PDXDC1 MTCL1 PHACTR2 SLC20A1 ADGRF5 PXDN COL9A2
SLITRK5 CELSR1 PSCA TIMP1 ZDHHC11 HIRA EPS8L2 CEBPA AKT1 ADCY9 DOCK9 DDX3Y MBOAT2 CD40 RALGDS UPF3A CTBP2 PAEP CLGN CRISP3 SPON1 TPSAB1 FUT1 IRS1 ABCB6
CTBP1 CIZ1 DTX4 NXN CAPN1 ACIN1 AHCYL1 ITGA8 LOXL1 CAPN15 MAPKAPK2 CDR2L NUPR1 ECM1 SCGB2A1 SNRNP70 SLC24A3 RAP1GAP2 SHB PTK2B TCF4 IRF8 LAMB3 IRAK1 PPFIA1
TNS3 CPE ENPEP RBM34 CXCL14 ADAMDEC1 ZNF512B SLC4A2 DPYSL2 GRAMD4 ACTN4 MT1E RABEP2 TENT4A RET TPD52L1 CHST2 PLXNB2 KBTBD11 NCOR2 SUPV3L1 H1-0 MUC1 MMP7 HSPB1
HERC2 ANAPC2 SLC34A2 NOTCH2 MMP12 TGFA PLXNB1 ALAS1 CD38 CUX1 XYLT1 ATP2A3 STIP1 BTBD3 KCNK5 TOR4A CBX6 CTSD SLC1A3 WFDC1 CBLC GALNT14 RGS16 PCP4 HS3ST1
MGLL TMCC1 SAFB2 ANKRD27 CP IFT57 SCGN ZNF532 ELAC2 DSG3 SUSD6 TXLNA TM4SF1 RAD23B SERPINF1 SCRIB SLCO1B3 AHDC1 CFB RNASE2 CDK9 TNFAIP2 TMEM176B MEST NACC2
IPO13 LRP2 COG7 MMP2 EXOC7 MGAT4B SERPINE2 SLC2A5 NECTIN3 CA2 GAREM1 NEAT1 HBD CDH13 PPP6R2 PIP5K1B ADGRG1 EEF1A2 RNF19B KRT7 TARS1 SHMT2 TUBGCP3 SCGB1D2 AOPEP
CDK2AP1 BTG1 PBX1 USP9Y IRAG2 TLE5 CHD9 EPHA2 AEBP1 CRABP2 AHNAK2 HSPB8 MGRN1 TNFRSF21 MT1H APOD BCAT2 SPINT1 ACADVL MECOM GATAD2A PABPC4 SLC43A3
